Organism: Homo sapiens
Source: Enrichr library RNAseq Automatic GEO Signatures Human
Set type: genes differentially expressed between conditions of a GEO RNA-seq study

Up-regulated or higher (250):
GFRA3, PRKX, HHIPL1, LRRC73, TSC22D3, ABCA8, TDO2, PENK, TPST2, ERG, PDPN, SPOCK1, ADAMTSL2, FAM20A, TMEM63C, PROK1, FXYD5, CPXM1, SLITRK6, CMKLR1, HOPX, ADORA1, CRHBP, PLA2G2A, GBGT1,
IGF2, NPTX1, ADORA2B, RPS4X, F2RL3, RGS16, FAM89A, ELFN1, COL18A1, PLVAP, TBX3, USP11, HOXB8, FOXD1, BMP6, PPIC, ADGRA2, NOS3, RGS5, SYT1, CD40, STAB1, KCNN2, KLF2P1, RP11-291L22.9,
NKX2-5, TRIM8, CLEC11A, ADIPOR1, TM4SF1, CTHRC1, EVX1, COL6A2, IFITM1, BAMBI, PFKP, CACNG7, NPAS2, HIVEP3, PRDX4, SPARC, RAMP2, TMEM178A, TRAF1, TBXA2R, GGT1, COLEC11, H2AJ, TAPBPL, INPP1,
CERCAM, DYSF, GIMAP8, TCEAL1, NPTX2, MTATP6P1, TNFRSF6B, GPR50, CLEC4GP1, MGLL, EXOC3L2, KLHL4, TMEM187, HLA-DRB5, SPOCD1, CEBPD, MXRA5, SERTM2, WFDC1, MCHR1, IFITM3, OR2A20P, MXRA5Y, COL4A5, TRPM4,
MARCHF4, SLC27A3, HAPLN1, CALY, DNASE1L1, PEX6, TYMP, ECSCR, CHCHD2, SPRED3, HTRA3, KCNH2, AP1S2, SLC22A2, TRIM47, ART4, CEBPB, ITGA11, VIM, SPATA20, SNAI1, CD59, PDE2A, PNMA8B, APCDD1,
RTL1, GIPC3, GPR143, MRGPRF, CIMAP1B, TRPV2, ABI3, TSPAN18, ABCA4, CYGB, COL6A1, GBP4, CRTAP, DOK4, LYL1, MOCOS, ADRB3, EGFLAM, SMS, PDE7B, SRPX2, RBBP7, CDK16, GYPC, ENDOD1,
EBF4, GUCA1A, EGFL7, KCNK3, C1QTNF6, GRIN2D, SLC22A3, CDH13, GGT5, PDGFA, PRRT4, FCGRT, ASS1, PCBP3, PUDP, RAB3C, SLC16A2, TGFBI, TFPI2, FAM163B, SYAP1, FKBP10, TMEM176B, C1QTNF1, SIGLEC15,
ANO4, EDN1, PCOLCE, FOXC2, HTRA1, SRRM3, MORC4, B3GNT9, LOXL2, RP11-1415C14.4, JPH3, CILP2, PHLDA2, GYG2, ETHE1, SMIM3, TIMP1, MMP23B, CCL21, HLA-E, NPR1, ADA2, GBP3, RASIP1, OAF,
WIPI1, ECEL1P2, GPX7, GFPT2, SLC10A3, JUNB, ANO1, APCDD1L, ANGPTL6, DKK2, CD99, TMEM108, FAM43B, EXOC3L1, AREG, KCNC3, SOBP, DLK1, UBA1, PLPPR2, HLA-DRB1, KDELR3, PKIG, APLNR, AC004556.1,
PDE6G, RAP2C, BST2, LRRN4, ICOSLG, TGFB1, TSPAN11, GATA2, BGN, ABTB1, DBH, ALG13, TMEM176A, NUCB1, PTPRN, RPP25, KCND1, PDLIM3, TPBGL, MMP28, SOD3, ARSD, TAPBP, CRLF1, COMP

Down-regulated or lower (250):
ABLIM1, AC004057.1, AC009237.8, AC011043.1, AC116050.1, AC244489.1, ACAT2, ADAMTS17, ADCYAP1R1, ADGRA3, AFF3, AFP, AHSG, AIF1L, AL135787.1, AL592183.1, ALDH1A1, ANO5, ANOS2P, APOA4, APOC4-APOC2, APOM, APPL2, ARNT2, ASPG,
ATP1A2, ATP6V1G2-DDX39B, AUTS2, BCL11A, BCL11B, BCL2, BCL7A, BST1, CACNA1G, CARD9, CAT, CBR1, CBX2, CCDC68, CCK, CCKAR, CDC6, CDH3, CDON, CEBPZOS, CENPF, CES1, CHL1, CHN2, CIDEB,
CLVS2, COL2A1, COL9A1, CPE, CSRP1, CTSC, CTSF, CYBB, CYP26B1, DASS-161H22.6, DDX3Y, DEPP1, DHCR24, DNAJA4, DOCK5, DPYSL5, DRC4, EDNRA, EFNA5, EIF1AY, ELAVL4, ENPP2, EPHA4, ERAP2, EVX2,
FBN3, FGF10, FLG, FLRT1, FLVCR1, FRG1BP, FRG1CP, FRRS1, FZD4, GATD3, GGT2P, GHR, GOLGA2P10, GPC2, GPNMB, GSTM5, GTF2H2C_2, GTF2IP4, GUSBP5, HLA-DRA, HLA-K, HMGCS1, HOXC12, HOXD12, HOXD13,
HSPA2, HUNK, HYDIN2, IGSF10, IGSF9, IL12RB2, IL17RD, IL1RAPL1, IL33R, IRX1, IRX2, ITGB2, KCNQ2, KDM5D, KIAA1755, KIF15, L1TD1, LGR5, LHX2, LHX9, LLNLR-285B5.1, LMO1, LPL, LRP8, MAB21L2,
MAOA, MAP2, MAPK4, MBP, MCM2, MCM4, MCM6, MEGF11, MEGF9, MGST1, MMP12, MTHFSD, MYCN, NAALADL1, NASP, NBPF20, NEDD4L, NEFM, NKAIN1, NKX2-3, NLGN4Y, NPIPA8, ODC1, OLFM1, OLFML1,
PAPLN, PAPPA2, PCDH11Y, PDE4DIP, PER3, PHYHIP, PKIB, PKP1, PLA2G3, PLXDC2, PLXNC1, PMAIP1, PNMA8A, PODXL2, PPP1R14C, PRKY, PRND, PRSS12, PRSS3, PTCHD3P1, PTGIS, PWP2, QPCT, RAI2, RASA4,
RASSF2, RNF144A, RP11-248C1.3, RP11-313J2.1, RP11-710M11.1, RP11-974F13.1, RPS26, RPS4Y1, SEMA6A, SFPQ, SHMT1, SLC16A9, SLC30A8, SLC38A1, SLC38A11, SLC7A3, SLCO2B1, SLFN13, SLITRK3, SOX11, SPSB4, ST8SIA2, SVIL2P, SYK, SYNE2,
SYNGR3, SYT11, TAFA4, TBC1D3C, TBC1D3E, TBL1Y, TBX15, TBX18, TBX4, TCEAL5, TCHH, TF, TFEC, THNSL2, TIFAB, TMBIM4, TMEM151B, TMEM97, TMSB4Y, TMTC2, TRIM4, TSPYL5, TXLNGY, USP9Y, UTY,
VAMP5, VSIR, ZC3HAV1L, ZFHX4, ZFY, ZIC2, ZIC5, ZIK1, ZNF135, ZNF229, ZNF300, ZNF311, ZNF502, ZNF528, ZNF542P, ZNF568, ZNF597, ZNF664, ZNF667, ZNF677, ZNF732, ZNF772, ZNF90, ZNG1A, ZSCAN1

Set: Hescs Ipscs-Derived Lentoid Body GSE111071 1
Study: GSE111071
